Organism: Homo sapiens
Source: Harmonizome dataset NIBR DRUG-seq U2OS MoA Box Gene Expression Profiles
Set type: drug perturbation
Association: gene-drug perturbation associations by differential expression of gene following drug perturbation
Measurement: gene expression by RNA-seq

Increased expression (49):
ATP6V0B, MYL2, CRYAB, RPL10A, PFDN5, GUK1, MYL12A, NPC2, NNMT, RPLP2, PTP4A3, POLR2G, RPS9, APOBEC3B, FAU, UBC, COX7C, UBA52, CD63, IGFBP7, IFITM3, TUBA1B, MYL12B, C19orf33, KISS1,
UXT, HDAC5, RPS11, RPL15, TIMP1, BEX2, RPL22, RNF114, RPL19, RPL23, SSR4, KRT18, PSMB3, PSMG3, SCG5, GSTO1, ITGB5, TMBIM6, COX4I1, PSMB1, RPS8, RPS27A, MUC5AC, MT2A

Decreased expression (10):
- KRT75 (keratin 75)
- CALB2 (calbindin 2)
- UBL4A (ubiquitin like 4A)
- DNAJA3 (DnaJ heat shock protein family (Hsp40) member A3)
- FKBP4 (FKBP prolyl isomerase 4)
- TAGLN2 (transgelin 2)
- PFDN1 (prefoldin subunit 1)
- FSCN1 (fascin actin-bundling protein 1)
- TMSB4X (thymosin beta 4 X-linked)
- EDN2 (endothelin 2)

Gene set: AE-43-WW30_10uM
Dose=10uM, Hyoscyamine, Muscarinic receptor antagonist targeting CHRM1, CHRM2, CHRM3, CHRM4, CHRM5 (Novartis, 3661)
Link: https://pubchem.ncbi.nlm.nih.gov/compound/3661
